EMR1 knockdown 96h HT29
Homo sapiens, Enrichr library L1000 Kinase and GPCR Perturbations

Set type: genes differentially expressed after knockdown, knockout, mutation or overexpression of the named gene
Resource: https://clue.io/

Up-regulated or higher (300):
ABCC5, ABLIM3, ACSBG2, ADAMTS6, ADCY8, ADGRV1, ADH7, ADO, AFDN, AIPL1, AIRE, AKR1B10, AKR1C4, ALLC, ALPG, ALPI, ANO2, ANP32A-IT1, ANXA2P3, APOL5, ARAF, ARFRP1, ARHGAP33, ARHGAP44, ASIC3,
ATP5MC2, ATP5MC3, ATP6V1C1, ATRNL1, B4GALT1, BAIAP2, BAZ1B, BCAT2, BCL2L13, BIRC7, BRF2, BTBD7, BTN2A3P, BTRC, C10orf88, C13ORF41, CA6, CAMK2A, CBLB, CC2D1A, CCDC102B, CCDC134, CCDC181, CCDC82, CCL2,
CCL25, CCR8, CD8B, CDH15, CDH8, CDS1, CHD3, CHGB, CHRM2, CHRM3, CHRNE, CLSTN3, CNOT4, COL5A3, CPTP, CREBBP, CRX, CSNK1G1, CTAGE11P, CTC1, CYRIB, CYTH4, DCAF1, DDN, DDO,
DHDDS, DISC1, DMWD, DNAJB12, DNAJC17, DOT1L, DYRK1B, EFNB1, EHMT2, EIF4EBP2, ELAVL4, ERI3, ETV7, EXOSC2, EYA3, FAM3A, FARS2, FBXW10B, FGF4, FKBP1A, FLJ11292, FMO5, FOXD2, FOXG1, FSCN1,
FSHB, FUT2, FXYD7, GBF1, GH2, GIPR, GNAO1, GNAT1, GNG3, GPC5, GPER1, GRIK2, GRPEL1, H2AC4, H2BC17, H3C1, HEXA, HLA-E, HMX1, HNRNPK, HOXB13, HOXD3, HOXD9, HPS6, HTRA1,
HTT, IBA57, ID2B, IFNA17, IL2RA, IL4, IL5RA, IQSEC3, ITPKB, KATNIP, KCNAB2, KCNC4, KCNJ5, KCNJ6, KCNQ3, KIF1A, KLF12, KLF17P1, KLHL12, KLK10, KPNA6, KRT83, L1TD1, L3MBTL1, LILRB5,
LINC03124, LMBR1L, LOC100131825, LRFN3, LRP3, LSM14A, LZTS1, MAFG, MAG, MAP3K11, MAPRE3, MARCHF2, MBD2, MBTD1, MCF2L, MEG3, METTL25B, MGC4859, MGRN1, MICAL1, MPP2, MRM3, MVD, MVP, MYCN,
MYO7B, NAT8B, NCR3, NECAB3, NELL2, NFKB2, NOP14, NPDC1, NR1H4, NR2F6, NRIP2, NUDT7, NYX, OAZ3, OGA, OLFM1, ONECUT1, OR1D2, OR1E1, OR2J3, PAX4, PCDHA5, PCDHA6, PCNX2, PDE4A,
PDGFB, PECR, PHF24, PI4K2A, PKDREJ, PON1, PPEF1, PPFIA4, PPP1R2, PRB3, PRDM14, PREB, PRKAB2, PRKAR1B, PRR5L, PSKH1, PSMA2, PSORS1C1, PTMS, PTPN2, PTPRN, RAB4B, RANBP17, RAP1GAP, RASSF7,
RGS6, RHBDL1, RIMS3, RPAIN, RPL17, RPL24, RPS8, RSPH14, RXRG, SAA3P, SARDH, SCGN, SCNN1B, SEC14L5, SEMA6D, SH3TC2, SIPA1L1, SLC12A4, SLC1A7, SLC22A13, SLC25A42, SLC28A1, SLC2A4, SLC2A6, SLC30A3,
SMAD3, SMC3, SMIM7, SNCG, SNX6, SOCS1, SOX2, SPAM1, SPATA31C2, SPTBN5, SRF, STIM1, STUM, SULT1A1, SYP, SYT5, TAS2R13, TAS2R16, TBC1D22B, TBX6, TDRD1, TM9SF4, TMEM151B, TNFSF12, TNNI3K,
TNS1, TOLLIP, TRIM3, TRPC4, TRPV6, TUBAL3, TUBB2A, TUBB6, TUBB7P, UCN, UGT8, UPK1A, USP29, VAC14, VCPIP1, VRTN, WHR1, ZBBX, ZBTB22, ZFR2, ZNF10, ZNF154, ZNF221, ZNF334, ZNF529

Down-regulated or lower (300):
ABCB1, ABCF2, ABI3BP, ACAT2, ACSM5, ACTN1, ADAM30, AGBL5, AGO4, AKAP8L, ALG6, ALX4, ANGPT4, AP1S2, ARSA, ASIP, ATAD3A, ATF1, ATP6V0A2, ATP6V1D, ATP9B, AVL9, AVPR1B, AZGP1P1, BAIAP2L2,
BLVRA, BOLA1, BRCA1, BRD1, C16orf95, C1GALT1C1, C2CD5, CADM4, CCDC93, CCNF, CCNT2, CD5L, CDC123, CDC20, CDT1, CENPS, CHERP, CHMP2B, CHRNA5, CLCN1, CLEC4M, CLPB, CMKLR2, CNGB3, CNOT9,
COMT, COX6C, CROT, CRY2, CRYGC, CSPG4, CTCF, CTNNAL1, CYP3A43, DCAF6, DCHS2, DCUN1D4, DHRS12, DHX38, DPF3, EAPP, ECI1, EDC4, EIF2AK2, ELSPBP1, EPHA2, EPM2A, ERBB3, ERCC3, ESS2,
ETFDH, EZH2, FAHD2A, FAM120C, FAM174C, FAM66D, FANCA, FANCI, FANCL, FBXO5, FKBP10, FKBP14, FLJ11710, FNDC8, FRS2, GABRA6, GINS3, GIT2, GMEB1, GMEB2, GMNN, GNRH1, GOLGA2P5, GORASP1, GP6,
GSTCD, GTSE1, GUCY2D, GUF1, GVINP1, H2AX, H2AZ1, H2BC15, HEBP1, HELLS, HIBCH, HIVEP2, HLA-DRB1, HMGN5, HPF1, HPS4, HSD17B1, ICMT, IFNA4, INO80D, INTS15, ITPKC, KANK1, KAT8, KCNIP1,
KIF20B, KIF2C, KIN, KRCC1, KRT32, LBR, LHX1, LIG3, LMF2, LOC100129250, LOC100131510, LOC145678, LPAL2, LPAR4, LRRN2, LSM7, LZTR1, MACROD1, MADCAM1, MAGEC1, MAK, MAPK1IP1L, MATR3, MBNL3, MBTPS1,
MCF2L-AS1, MCM5, MED4, MGMT, MNAT1, MTHFR, MTMR3, MTNAP1, MTPAP, MYO19, MYOM2, NELFCD, NFX1, NIPBL, NKX2-8, NKX6-1, NOD1, NOL12, NPFF, NSMCE4A, NSUN6, NUP50, NUP62CL, OR12D2, OSGIN2,
OXLD1, OXT, PAIP1, PAK2, PCMT1, PEX11A, PHTF1, PIDD1, PKMYT1, POLDIP2, POU3F3, PPCDC, PPIH, PPP1R8, PPP2CA, PPP4R3A, PRKCA, PRP4K, PRR14, PSMC3IP, RAD9A, RBL1, RBM48, RBM5, RCAN1,
RHBG, RNPS1, RPL19, RPL32, RPL39, RPL3L, RPS23, RPS6, RPS6KC1, RRM2, SACM1L, SAE1, SBF1, SCCPDH, SCEL, SCML2, SDF4, SEC14L4, SFI1, SHC3, SLC18A3, SLC1A2, SLC22A7, SLC25A17, SLC35D2,
SLC5A5, SLC5A6, SMARCA4, SMC4, SNRPB, SOAT2, SPACA9, SPAG5, SRR, SRRT, SSX5, SULT1C2, SUPT16H, SYNE2, SYNGR3, SYNRG, TARBP1, TCEAL4, TCL6, TESK1, TGFBRAP1, THUMPD1, TIMELESS, TIMM8A, TLR6,
TOP2A, TPR, TPRKB, TRAF3IP3, TRAPPC8, TRIB2, TTPA, TUT7, TYR, UBA7, UBE2A, UBE2D4, UBR7, UBTD1, UFD1, UQCC1, USP12, USP15, USP24, USP34, USP36, VAMP5, WDR4, WEE1, WIPF2,
WRAP73, WWP2, XCR1, XYLT2, YAF2, YME1L1, YWHAH-AS1, ZBTB35, ZC3H11A, ZC3H7B, ZDHHC3, ZFTA, ZIC4, ZNF174, ZNF197, ZNF200, ZNF205-AS1, ZNF225, ZNF23, ZNF282, ZNF337, ZNF443, ZNF518A, ZNF613, ZNF711
